Organism: Homo sapiens
Source: Enrichr library LINCS L1000 Chem Pert
Set type: genes differentially expressed after treatment with a drug or compound
Resource: https://clue.io/

Up-regulated or higher (34):
- ARL4C (ARF like GTPase 4C)
- GOLGA1 (golgin A1)
- PSMC6 (proteasome 26S subunit, ATPase 6)
- PVRIG (PVR related immunoglobulin domain containing)
- GUF1 (GTP binding elongation factor GUF1)
- DSG2 (desmoglein 2)
- TRAPPC3 (trafficking protein particle complex subunit 3)
- ADCY2 (adenylate cyclase 2)
- BAHCC1 (BAH domain and coiled-coil containing 1)
- ALOX5AP (arachidonate 5-lipoxygenase activating protein)
- CACYBP (calcyclin binding protein)
- EP400 (E1A binding protein p400)
- ITGA8 (integrin subunit alpha 8)
- EI24 (EI24 autophagy associated transmembrane protein)
- CPA4 (carboxypeptidase A4)
- ZSCAN18 (zinc finger and SCAN domain containing 18)
- NAXD (NAD(P)HX dehydratase)
- KCNQ1 (potassium voltage-gated channel subfamily Q member 1)
- ART3 (ADP-ribosyltransferase 3 (inactive))
- NOTCH1 (notch receptor 1)
- ATP8A2 (ATPase phospholipid transporting 8A2)
- CDH2 (cadherin 2)
- ZRSR2 (zinc finger CCCH-type, RNA binding motif and serine/arginine rich 2)
- CACNA1D (calcium voltage-gated channel subunit alpha1 D)
- PUM2 (pumilio RNA binding family member 2)
- ZPBP (zona pellucida binding protein)
- COL8A1 (collagen type VIII alpha 1 chain)
- DHRS2 (dehydrogenase/reductase 2)
- LSM14A (LSM14A mRNA processing body assembly factor)
- ALMS1 (ALMS1 centrosome and basal body associated protein)
- KRT8P12 (keratin 8 pseudogene 12)
- ZSCAN2 (zinc finger and SCAN domain containing 2)
- COL1A1 (collagen type I alpha 1 chain)
- CBFA2T2 (CBFA2/RUNX1 partner transcriptional co-repressor 2)

Down-regulated or lower (48):
AASS ACTB AKAP13 AKT1 APOA1 ARHGEF2 ASF1A ATP8B4 BAD CACNA1I CCL17 CD4 CDC16 CDK10 CDKN2D CES3 CHD8 COCH CYP51A1 FAM234B GMFB HTR3A IFI44L IFT122 IGF2R
IL16 IL27RA ITCH ITGA2B ITIH3 KCND3 LOX MAP2K2 MEIS3P1 MT1G MTMR7 MYL9 NBR1 NCR3 NR4A2 NUP133 PTMA RPAP1 TCF20 TRAM2 UBOX5 WASF3 XBP1

Set: CPC016 SKB 24H-n-benzylnaltrindole hydrochloride-10.0
